GSE65617_2_v_1_aire_mouse
Mus musculus (genes given as human orthologs), Harmonizome dataset RummaGEO Gene Perturbation Signatures

wt mtec hi wild type strain b6.129s2 airetm1.1doi/j thymus age 6 8 week old thymic epithelial cells vs ko mtec lo aire strain b6.129s2 airetm1.1doi/j thymus age 6 8 week old thymic epithelial cells (RummaGEO, )

Study: GSE65617
Link: https://rummageo.com/term-search?q=GSE65617
Set type: gene perturbation
Association: gene-gene perturbation associations by differential expression of genes across RNA-seq samples from NCBI GEO
Measurement: gene expression by RNA-seq

Increased expression (833):
ABHD2, ABHD4, ABI1, ABL1, ABLIM1, ACAA2, ACADL, ACSL4, ACTA2, ACTN4, ACVR1, ADAR, ADCY2, ADD3, ADGRA3, ADGRG6, ADRA2A, AFAP1, AFAP1L2, AGFG2, AGO1, AJUBA, AKT1, ALDH2, ALOX5,
AMOT, AMOTL1, AMOTL2, AMPD3, ANAPC5, ANKRD50, ANKRD6, ANO6, ANP32A, ANTXR1, ANXA2, ANXA4, ANXA6, AOPEP, AP1S2, ARFIP1, ARHGAP10, ARHGAP12, ARHGAP23, ARHGEF10, ARHGEF17, ARHGEF19, ARHGEF2, ARHGEF5, ARL5A,
ARL6IP5, ARMCX2, ARMCX3, ARRB1, ART4, AS3MT, ASAH1, ATAT1, ATF3, ATG5, ATN1, ATOH8, ATP10A, ATP8A1, AUTS2, B4GALT4, B4GALT5, B4GALT6, BAZ1B, BBX, BCAR1, BCL11A, BCL6, BCR, BLTP2,
BMAL1, BNC1, BOC, BORCS5, BTBD2, BTBD7, BTG1, BTG2, CA7, CABLES2, CACHD1, CACYBP, CADM4, CADPS2, CALCOCO1, CALD1, CALM2, CAMK1D, CAMK2D, CAPNS1, CAPZB, CARD19, CASTOR1, CAVIN3, CBLB,
CBR1, CBR3, CBX6, CCDC80, CCL21, CCN1, CCNI, CD151, CD180, CD24, CD47, CD81, CD9, CDADC1, CDC42BPA, CDH2, CDH3, CDK20, CDON, CENPB, CFAP20DC, CH25H, CHD7, CHN2, CHRD,
CIRBP, CKAP4, CLCA2, CLCN2, CLDN8, CLMN, CLN8, CMTM3, CMTM4, CNKSR3, CNN2, COL18A1, COL4A4, COL6A1, COL6A2, COMT, COPG1, COPG2, COPZ2, COQ2, CORO2B, CPLX2, CPNE3, CPQ, CPXM2,
CRIP2, CTBP1, CTBP2, CTDSP1, CTDSP2, CTF1, CTNNA1, CTSL, CUEDC1, CUL1, CUX1, CXADR, CXCL12, CXCL14, CYFIP1, CYRIA, CYRIB, DAG1, DAZAP2, DCAF12, DCLK1, DDR1, DDX17, DDX39B, DEF6,
DENND2D, DESI1, DGKI, DGKZ, DHX58, DIPK1A, DLL1, DNAAF3, DPP6, DPYSL3, DRAM1, DSC2, DSC3, DTNB, DTX3L, DUSP1, DYNLT3, E2F6, ECH1, EEF2K, EFEMP2, EFNA4, EFS, EGFR, EGLN1,
EGLN3, EGR3, EHF, EID1, EIF2AK2, EIF2AK4, EIF4G3, EMP2, ENAH, ENC1, ENGASE, ENTPD3, ENTREP1, EOGT, EPB41L1, EPB41L2, EPHB4, ERCC5, ERF, ERGIC1, ESYT1, ETHE1, EXT2, EXTL3, EYA1,
EYA2, EYA4, FAH, FAM114A1, FAM117A, FAM171A1, FAM193B, FAM20A, FAM3C, FARP1, FAT3, FBLN1, FBXL20, FBXO10, FBXO25, FBXO32, FEM1C, FES, FGF11, FGFR2, FIBIN, FKBP10, FKBP3, FKBP9, FLNA,
FLOT2, FLVCR2, FNTA, FOS, FOXN3, FOXO1, FTO, FUNDC1, FUT2, FXYD6, FYB1, FZD2, FZD3, FZD7, FZD8, FZR1, GAB1, GAL3ST4, GATC, GCC1, GCNT2, GFRA4, GHRL, GLB1L2, GLO1,
GLUL, GMPR, GNA11, GNA12, GNA14, GNAI1, GNAI2, GNAS, GNG12, GOLIM4, GPC2, GPR137B, GPRC5C, GPT2, GPX8, GRHL2, GRK6, GRN, GRPEL2, GYS1, H1-2, H3-3B, HACD3, HAP1, HECA,
HEPACAM2, HES1, HEXB, HEY1, HGSNAT, HIC1, HIF1A, HIP1, HIPK1, HK1, HMCES, HMX2, HMX3, HOMER3, HP1BP3, HPGD, HPGDS, HS2ST1, HSF2, HTRA1, HYCC1, ID1, ID2, ID3, ID4,
IER2, IFFO1, IFI27L2, IFNAR2, IFNGR1, IGDCC4, IGFBP2, IGFBP4, IGSF3, IL13RA2, IL17RB, IL7, ILK, INAFM2, INPP5D, IRF2BPL, IRF7, IRF9, IRGQ, IRS1, ISCA1, ISOC1, ITGA6, ITM2B, ITM2C,
ITPR2, ITPRID1, ITPRID2, ITPRIP, IVNS1ABP, JAG2, JMY, JUN, KANSL1L, KCNJ5, KCTD1, KCTD4, KDM4A, KDM5B, KHSRP, KIAA1614, KIAA1755, KIF13A, KIF1C, KIRREL1, KLF10, KLF2, KLF3, KLF4, KLF5,
KLHL24, KLHL29, KRT14, KRT5, KRT7, L1CAM, L3MBTL3, LAMA3, LAMB1, LAMB3, LAMP1, LANCL1, LAPTM4A, LARGE2, LBP, LCLAT1, LDB1, LDLRAD4, LEPROTL1, LGALS9, LIFR, LIMA1, LIMCH1, LIMD2, LIMK2,
LIX1L, LMO2, LPAR1, LPAR6, LPCAT2, LPCAT3, LRIG1, LTB4R, LUZP1, LYN, LYPD1, LZTS3, MACROH2A1, MAN1A1, MAN1A2, MAN2A1, MAN2A2, MAN2B1, MANSC4, MAP1LC3B, MAP2, MAP3K20, MAP3K4, MAP4K4, MAPK11,
MAPK13, MARCHF8, MATK, MBD2, MBTPS1, MCAM, MCTP1, MCTP2, MCUB, MEF2A, MEIS1, METAP1, MFAP4, MFSD6, MGAT3, MGAT5B, MGP, MIB1, MIDN, MMP14, MOB3B, MPRIP, MPZL2, MRGPRF, MSI2,
MSRB3, MTA2, MTMR11, MTPN, MTSS2, MYADM, MYL6, MYL9, MYLIP, MYO10, MYO1B, NATD1, NAV1, NAV2, NCKAP1, NEDD4, NEDD9, NEK7, NELL2, NF2, NFE2L2, NFIA, NFIB, NFX1, NHS,
NIPSNAP2, NISCH, NLGN2, NOD1, NPEPL1, NRBP1, NRBP2, NRCAM, NRGN, NSF, NT5C2, NTF4, NUMBL, NUP205, NUP210, NXN, NYNRIN, OCIAD2, OCRL, OLFML1, OLFML2A, OSBPL10, OSBPL6, OSMR, OSTF1,
OXR1, P3H3, P3H4, PALLD, PAPSS1, PARD3, PARD6G, PARP12, PARP14, PARP9, PAX1, PBX1, PCBP2, PDE2A, PDE4D, PDE7A, PDGFA, PDLIM7, PDPN, PDXDC1, PEBP1, PEX6, PFKFB3, PGF, PGM1,
PGM2L1, PHACTR2, PHF6, PHLDB2, PICALM, PIGQ, PIK3CG, PIK3IP1, PIM3, PINK1, PJA2, PKP4, PLCG2, PLEKHF1, PLK2, PLOD2, PLSCR3, PLTP, PLXNB1, PNRC1, POU2AF3, POU2F3, POU6F1, PPM1L, PPP1R14C,
PPP1R3B, PPP3CA, PRDX5, PRKAR1A, PRKAR2A, PROS1, PROX1, PRRC2B, PRSS53, PRXL2C, PSKH1, PSTPIP2, PTGFRN, PTHLH, PTK7, PTMS, PTPN12, PTPRF, PTPRJ, PTPRS, PXDC1, PXN, PYGB, PYGO2, RAB10,
RAB11B, RAB13, RAB27A, RAB5B, RALGDS, RAP2A, RBBP9, RBM15B, RBM28, RBM5, RBP1, RCAN3, RCBTB1, RCHY1, RCN1, RCN3, RCOR3, RDX, REEP5, RENBP, RFLNB, RFNG, RGMA, RGMB, RGS12,
RGS2, RHOB, RHOQ, RIGI, RNASE12, RNF122, RNF130, RNF150, RNF213, RNF215, RNF217, RNF43, ROBO1, ROBO2, RPS27A, RRAD, RRAS, RSU1, RTN4IP1, RUNX1, SAMD14, SAMD9L, SATB2, SCAI, SCARB2,
SCMH1, SCX, SDC3, SDCBP, SDHA, SEC14L1, SEC14L5, SELENON, SEMA3F, SEMA4C, SEMA5A, SERPINH1, SESN3, SETD3, SEZ6L, SGCE, SGSM2, SH3BGRL, SH3D19, SH3PXD2B, SHFL, SHISA2, SHISA4, SIX2, SIX4,
SKAP2, SKIL, SKP1, SLC11A2, SLC12A4, SLC12A7, SLC16A2, SLC1A4, SLC22A17, SLC27A1, SLC27A3, SLC38A4, SLC44A2, SLC46A2, SLC4A7, SLC66A3, SLC6A8, SMARCD3, SMG7, SMIM10L1, SMIM14, SMO, SMOC2, SMTN, SMUG1,
SNCAIP, SNTB2, SNX2, SOBP, SOCS3, SOCS6, SORCS2, SORT1, SOS1, SOX13, SOX4, SOX9, SP100, SPARC, SPATS2L, SPINDOC, SPNS1, SPTLC2, SRPK2, SRPX2, SRSF4, SRSF9, SSBP3, ST18, ST3GAL2,
ST3GAL3, ST6GAL2, STARD5, STAT1, STAT2, STK11, STK38L, STUB1, SUCO, SULF1, SUSD6, SVIL, SYDE1, SYNM, SYNPO, SYT5, TAGLN2, TAX1BP3, TBC1D10A, TBR1, TCEAL9, TCF12, TCF7L2, TCIRG1, TENM4,
TERF2, TGFB1I1, TGFB3, THBD, TIPARP, TLE4, TLK1, TLR3, TMEM236, TMEM245, TMEM45B, TMEM64, TMEM65, TMEM87B, TMTC1, TNFAIP3, TNFRSF1A, TOM1L1, TOR3A, TOX3, TP63, TPBG, TPCN2, TPD52, TPM1,
TPPP, TRABD2B, TRAFD1, TRAK1, TRAPPC2, TRIB2, TRIM29, TRIM35, TRIM47, TRIM8, TRIP10, TRPT1, TSEN34, TSPAN7, TSR1, TST, TTC24, TTC3, TUBA1A, TULP3, TWSG1, TXNDC16, UBE2B, UBE2R2, UBQLN2,
UBTD1, UBTF, UCMA, UCP2, UFD1, UFM1, UNC119, USF3, USP6NL, VAMP4, VAV1, VEGFA, VEZF1, VMAC, VWA1, WBP1, WDFY2, WDFY3, WFIKKN2, WIPI2, WLS, WNT4, WTIP, XAF1, XRCC5,
YAP1, YPEL2, YPEL3, YPEL5, YY1, ZBTB4, ZBTB47, ZC3H12A, ZCCHC2, ZCCHC24, ZDHHC17, ZDHHC20, ZDHHC8, ZFP36L1, ZFP90, ZFTA, ZHX2, ZMYND11, ZNF219, ZNF260, ZNF292, ZNF358, ZNF385A, ZNF395, ZNF608,
ZNF609, ZNF638, ZNF652, ZNF664, ZNF704, ZNF740, ZNF821, ZYX

Decreased expression (484):
ABCA4 ABCC1 ABCC8 ACAA1 ACO1 ACOX1 ADAM12 ADAM23 ADAM8 ADAM9 ADD2 ADGB ADGRD1 ADGRE1 ADGRG7 ADIPOR2 AEBP2 AIM2 AIRE ALAS1 ALDH1A3 ALPI ANKRD33B ANKRD35 APBA2
APOA5 APOBEC3H ARFGEF2 ARHGAP44 ARL6 ARMCX4 ARSB ASIC3 ASPG ATP1B2 ATP2B4 ATP6V0A1 ATP6V1C1 ATP8B4 B4GALNT3 BCL2L15 BDH1 BDKRB2 BHLHE23 BICD1 BIRC2 BMP2K BMP3 BPIFB3 BPIFB4
BPIFC BRINP3 BSPRY BTNL2 C12orf43 C15orf62 C1QB CADPS CASTOR2 CCDC187 CCDC50 CCDC87 CCL22 CD40 CD5L CD74 CD80 CD86 CDH17 CDH23 CDH9 CDK18 CDR2 CDX1 CEACAM18
CEACAM20 CEP128 CES5A CFB CFLAR CGNL1 CHIT1 CHRNA2 CHRNA5 CHST1 CHST8 CILP CLDN2 CLRN3 CNMD CNP CNTN1 CNTNAP1 COL5A1 COL5A3 COL6A5 COMP COP1 CPNE2 CPNE4
CRIP3 CRYBG1 CRYBG2 CSF2RB CSMD2 CSN2 CTSG CTSH CTSS CXCR5 CYBB CYBRD1 CYFIP2 CYP11B2 CYP51A1 CYSLTR2 CYTH1 DAAM1 DAAM2 DAPP1 DENND4A DLK1 DLL4 DLX3 DNAH2
DNAI2 DNAJC6 DNASE1L3 DPH5 DPP10 DUSP16 E2F7 EGFLAM EHD1 EIF2B5 ENO2 EPHX2 ERBB2 ERG ETV3 ETV3L FAABTP FAM114A2 FAM3D FAP FAS FCER2 FERMT1 FEZF2 FGA
FGD5 FGF3 FHAD1 FLNC FLT3LG FNBP1 FOXN1 FOXP4 FRMD5 FSCN1 GAD1 GAS7 GCA GCAT GDA GFRA3 GGA3 GIP GIPC2 GJA1 GLB1 GLS2 GNB4 GNMT GPR119
GPR179 GPR50 GPX6 GRAMD4 GREM1 GREP1 GRK1 GRM7 GTF2IRD2 GTPBP1 HAS2 HCN1 HDC HEBP1 HLA-DMB HLA-DOA HLA-DOB HMGCS1 HMOX1 HNF1A HNF4G HSD17B14 HSD17B3 HSD3B1 HSPA5
ICAM1 ICOSLG IGSF8 IGSF9B IKBKE IL18R1 IL1R2 IL1RN IL2RG IL31RA INF2 ING1 IRF4 IRF5 ITGA2 ITGA7 ITGA8 ITPRIPL2 KANSL3 KATNAL1 KCNG1 KCNH6 KCNJ3 KCNK6 KCNQ2
KCP KCTD14 KDM2B KIF26A KIF9 KRT10 KRT78 KRT84 KRT9 KSR1 KYNU LAD1 LAPTM5 LDHB LHFPL2 LIPH LOXL3 LPCAT1 LRCH1 LRRC15 LRRC42 LRRK1 LRRK2 LRRN4 LSP1
LXN LYPD2 MAP2K6 MARCKSL1 MBP MCCC1 ME1 MELTF MEP1A METRNL MFHAS1 MFNG MGAM MICALL1 MICALL2 MINDY4 MLC1 MRC1 MREG MTMR7 MTTP MUC1 MUC13 MYO16 MYOT
N4BP2L1 NABP1 NCF4 NEFH NES NFASC NFKB2 NFKBIE NIBAN3 NID1 NKD2 NKX2-6 NMS NOPCHAP1 NOSTRIN NPHS1 NPTX1 NPTX2 NSMCE1 NSMCE2 NTSR1 NUP85 NXPE3 NXPE4 OBSCN
OMP OOEP ORAI2 P2RX4 PACSIN2 PALM2AKAP2 PAQR7 PARD3B PAX5 PCP4L1 PDE1C PDE5A PDGFB PDGFRB PGLYRP2 PHF24 PHYHD1 PIEZO1 PIK3R6 PIP5K1B PIWIL4 PKD1L3 PLA1A PLA2G3 PLCB1
PLD1 PLEKHA2 PLEKHA4 PLK4 PMAIP1 POMC PPP1R16B PPP4R2 PREX1 PRG4 PRLHR PRNP PROCR PROKR2 PRSS35 PRSS51 PRSS56 PRUNE2 PSD2 PTGS2 PTK2B PTPN13 PTPN20 PTPRT PYGM
RAB21 RAB32 RAD50 RALGAPA2 RALGPS1 RAMP3 RAP1GAP RAPGEF1 RARRES1 RASD1 RASSF2 RASSF4 RBPJ RCSD1 REPS2 RETREG1 RFX5 RGS16 RHOBTB1 RNFT2 ROGDI RUNX3 RYR2 S1PR1 SAA4
SACK1G SACS SCIN SCPEP1 SEL1L SEMA3B SEMA4G SENP1 SEPTIN1 SEPTIN9 SERPINB2 SERPINC1 SESN2 SGPL1 SGPP1 SH3PXD2A SH3TC2 SIRT1 SLC12A3 SLC13A2 SLC15A3 SLC16A1 SLC17A5 SLC18A2 SLC22A3
SLC22A7 SLC25A37 SLC26A2 SLC38A3 SLC43A3 SLC4A8 SLC4A9 SLC5A8 SLC60A1 SLC6A4 SLC7A5 SLC9A7 SLCO5A1 SNAP91 SNX29 SNX31 SOAT2 SPIC SRD5A2 SRGN SRXN1 SSUH2 STKLD1 STRA6 STX1B
SUN5 SUSD2 SYNGR2 SYNJ2 SYT1 SYT17 SYT7 TACC1 TAF4B TAGAP TANGO2 TAPBPL TBATA TBC1D17 TBC1D4 TBX15 TBX20 TDG TDP1 TEX14 TFAP2B TGFB2 TGM3 TGM5 THSD7B
TIAM2 TKT TLX1 TMEM18 TMPRSS11D TMPRSS15 TMSB15A TNFAIP2 TNFRSF10B TNFRSF11B TNFRSF9 TNNT2 TNRC18 TPPP3 TRANK1 TRDN TTBK2 TTC39A TTYH2 TVP23A UAP1 UBXN11 UFSP1 ULBP1 UTF1
VARS1 VDR VIP VWA7 WDR59 WNT3 XKR5 XKR9 ZDBF2
